# CPC006 MCF7 24H-2-fluoropalmitic acid-44.4

Organism: Homo sapiens
Source: Enrichr library LINCS L1000 Chem Pert
Set type: genes differentially expressed after treatment with a drug or compound
Resource: https://clue.io/

Up-regulated or higher (33):
- SLC25A13 (solute carrier family 25 member 13)
- ASRGL1 (asparaginase and isoaspartyl peptidase 1)
- ADAM17 (ADAM metallopeptidase domain 17)
- ASMTL (acetylserotonin O-methyltransferase like)
- SMNDC1 (survival motor neuron domain containing 1)
- PROS1 (protein S)
- SLC30A10 (solute carrier family 30 member 10)
- ADH5 (alcohol dehydrogenase 5 (class III), chi polypeptide)
- ITCH (itchy E3 ubiquitin protein ligase)
- GAPDH (glyceraldehyde-3-phosphate dehydrogenase)
- COPZ2 (coat protein complex I subunit zeta 2)
- RPS6KB1 (ribosomal protein S6 kinase B1)
- BHLHE40 (basic helix-loop-helix family member e40)
- PGAM1 (phosphoglycerate mutase 1)
- DDB2 (damage specific DNA binding protein 2)
- LHCGR (luteinizing hormone/choriogonadotropin receptor)
- ALMS1 (ALMS1 centrosome and basal body associated protein)
- SPATA6 (spermatogenesis associated 6)
- AP1M2 (adaptor related protein complex 1 subunit mu 2)
- CDHR1 (cadherin related family member 1)
- TMEM59L (transmembrane protein 59 like)
- CCL25 (C-C motif chemokine ligand 25)
- ARID5B (AT-rich interaction domain 5B)
- TBC1D1 (TBC1 domain family member 1)
- INHBE (inhibin subunit beta E)
- CFH (complement factor H)
- CALM1 (calmodulin 1)
- ZWINT (ZW10 interacting kinetochore protein)
- TRIM13 (tripartite motif containing 13)
- ARHGEF4 (Rho guanine nucleotide exchange factor 4)
- TMEM230 (transmembrane protein 230)
- AQP1 (aquaporin 1 (Colton blood group))
- ATP2B3 (ATPase plasma membrane Ca2+ transporting 3)

Down-regulated or lower (9):
FXYD3, APOE, ALDH9A1, ABHD5, DOCK6, CLTA, RETREG2, DYRK2, CIB2
